Gene list: CC-01-ER18_10uM
Species: Homo sapiens
Database: Harmonizome dataset NIBR DRUG-seq U2OS MoA Box Gene Expression Profiles
Description: Dose=10uM, Pirodomast (Novartis, 54680204)
Link: https://pubchem.ncbi.nlm.nih.gov/compound/54680204
Set type: drug perturbation
Association: gene-drug perturbation associations by differential expression of gene following drug perturbation
Measurement: gene expression by RNA-seq

Increased expression (6):
MYL2 SF3B6 CCDC121 ZNF470 NUP62 GUCA2A

Decreased expression (70):
- JPT1 (Jupiter microtubule associated homolog 1)
- RPS9 (ribosomal protein S9)
- S100A9 (S100 calcium binding protein A9)
- COX7C (cytochrome c oxidase subunit 7C)
- SSR4 (signal sequence receptor subunit 4)
- POLR2L (RNA polymerase II, I and III subunit L)
- MPDU1 (mannose-P-dolichol utilization defect 1)
- PHF1 (PHD finger protein 1)
- UQCRHL (ubiquinol-cytochrome c reductase hinge protein like)
- TP53RK (TP53 regulating kinase)
- EMD (emerin)
- AP3S2 (adaptor related protein complex 3 subunit sigma 2)
- BCL2L12 (BCL2 like 12)
- NDUFB4 (NADH:ubiquinone oxidoreductase subunit B4)
- CLDND1 (claudin domain containing 1)
- VTA1 (vesicle trafficking 1)
- PSME2 (proteasome activator subunit 2)
- CCNI (cyclin I)
- UBA52 (ubiquitin A-52 residue ribosomal protein fusion product 1)
- ARID3B (AT-rich interaction domain 3B)
- BCL7C (BAF chromatin remodeling complex subunit BCL7C)
- PACS1 (phosphofurin acidic cluster sorting protein 1)
- ANAPC11 (anaphase promoting complex subunit 11)
- ALKBH2 (alkB homolog 2, alpha-ketoglutarate dependent dioxygenase)
- ATP5ME (ATP synthase membrane subunit e)
- EXOSC5 (exosome component 5)
- DOK4 (docking protein 4)
- WDTC1 (WD and tetratricopeptide repeats 1)
- CCDC88B (coiled-coil and HOOK domain protein 88B)
- PTPRU (protein tyrosine phosphatase receptor type U)
- MAP3K7CL (MAP3K7 C-terminal like)
- LRRC75A (leucine rich repeat containing 75A)
- ATP5MF (ATP synthase membrane subunit f)
- BLVRB (biliverdin reductase B)
- CDK18 (cyclin dependent kinase 18)
- NCDN (neurochondrin)
- RPL28 (ribosomal protein L28)
- NME1 (NME/NM23 nucleoside diphosphate kinase 1)
- NME1-NME2 (NME1-NME2 readthrough)
- PSMB6 (proteasome 20S subunit beta 6)
- OAZ1 (ornithine decarboxylase antizyme 1)
- SAT2 (spermidine/spermine N1-acetyltransferase family member 2)
- TUBB (tubulin beta class I)
- GUK1 (guanylate kinase 1)
- AKR1A1 (aldo-keto reductase family 1 member A1)
- SSBP4 (single stranded DNA binding protein 4)
- MAN2B1 (mannosidase alpha class 2B member 1)
- TNFRSF12A (TNF receptor superfamily member 12A)
- HNRNPDL (heterogeneous nuclear ribonucleoprotein D like)
- BRIX1 (biogenesis of ribosomes BRX1)
- ZC3H18 (zinc finger CCCH-type containing 18)
- KATNB1 (katanin regulatory subunit B1)
- PSMD1 (proteasome 26S subunit, non-ATPase 1)
- COX6A1 (cytochrome c oxidase subunit 6A1)
- YARS2 (tyrosyl-tRNA synthetase 2)
- MRPL13 (mitochondrial ribosomal protein L13)
- RPSA (ribosomal protein SA)
- RPL41 (ribosomal protein L41)
- ATP5MC3 (ATP synthase membrane subunit c locus 3)
- HCFC1R1 (host cell factor C1 regulator 1)
- ANKRD1 (ankyrin repeat domain 1)
- GPX4 (glutathione peroxidase 4)
- UBE2D4 (ubiquitin conjugating enzyme E2 D4)
- HSPA8 (heat shock protein family A (Hsp70) member 8)
- PLD3 (phospholipase D family member 3)
- TRMT10C (tRNA methyltransferase 10C, mitochondrial RNase P subunit)
- GLT8D1 (glycosyltransferase 8 domain containing 1)
- ERP44 (endoplasmic reticulum protein 44)
- SEH1L (SEH1 like nucleoporin)
- MAP3K2 (mitogen-activated protein kinase kinase kinase 2)
